Gene set: progesterone_mouse_uterus_GSE31406_ligand:161
Species: Mus musculus
Database: Enrichr library Ligand Perturbations from GEO
Study: GSE31406
Set type: genes differentially expressed after treatment with a ligand
Resource: http://www.ncbi.nlm.nih.gov/geo/

Up-regulated or higher (321):
Gm13363, Nme1, Cct6a, Ran, Srsf6, Calr, Rbmxl1, Atp5f1b, Psmd6, Atp5mc3, Errfi1, Ranbp1, Ppp1cc, Cct2, Ctps1, Hint1, Jam2, Caprin2, Tsr1, Hsd11b2, Hnrnpab, Psma4, Rhob, Rbbp7, Igh-VJ558,
Irf6, Acot7, S100a9, Tubb5, Psmc5, Tmsb4x, Myl12a, Npl, Srsf3, Cldn3, Nars1, Tsc22d1, Spon1, Acod1, Gm16374, Hopx, Srf, Zmpste24, Igf1, Gm6788, U2af2, Ndufb6, Cdk2ap1, Dynll1, Col6a1,
B2m, Lgals1, Actg1, Aldh1a1, Hspa8, Tsg101, Tmed9, Ppia, GM19420, Gata2, Igkv6-23, Manf, S100a6, Slc25a33, Jchain, Pdlim1, Coro2a, Cox6c, Eif3d, Ank, Akirin1, Erh, Cnn2, Ccl28, Micall1,
Chdh, Vcl, Pcna, Ssr3, Sgms2, Pfkfb3, Prom1, Tuba1c, Olfml3, Hoxa10, Tbcb, Hnrnpf, Anp32b, Slc2a3, Magoh, Cyp26a1, Sec61b, Slc6a14, Ctsd, C1qbp, Calm2, Hsp90aa1, Col6a2, Fxyd4, Sec23b,
Crispld2, Dhx15, Tfg, Scd1, Ppm1g, Nop56, Srm, Amd1, Aimp2, 3930401B19Rik, Srsf2, Hsp90b1, Mt2, Pigr, Elovl5, Cycs, Ugp2, Igkv8-30, Tma7, Ly6a, Acta1, Cdo1, Pla2g10, Rpl36al, Ctla2a,
Slc35b1, Ptges3, Mt1, Tmem119, Morf4l2, Serpinh1, Gm7334, GM20253, Cnn3, Set, Hspa1b, Atf4, Tceal9, Preb, Pgam1, Mdh2, Sgk1, Gm13430, Bccip, Acot1, Nutf2, Cox5a, Vdac2, Pno1, Timm23,
Actg2, Tfdp1, Abce1, Nhp2, Cd248, Hspe1, Gps1, Actr3, Gdf10, Rsph3a, Chsy1, Psmb5, Rps27l, Sprr2d, Rdx, Ncbp1, Srsf5, Polr2l, Fbl, Rrs1, Postn, Dnajb11, Crip1, Uqcrb, Cse1l,
B4galt1, Slc25a5, Wfdc15b, P4ha2, Atp6v0c, Tubb6, Snrpd2, Cnih1, Kcnk1, Atp1b1, Anxa1, Arap1, Lamp2, Atp5pb, Hacd2, Iars1, Snord47, Stx18, Gm3579, Gars1, Tgm2, Mthfd1, Eif3a, Gm19579, Gstm1,
Eef1e1, Cfd, Rheb, BC031181, Sox17, Plac8, Tpm4, Hprt1, Il13ra2, Sat1, Cyc1, Ccng1, Ppa1, Pglyrp1, Sbspon, Cd9, Prmt1, Lcn2, Eif5a, Cd14, Adamts1, Hsph1, Col3a1, Tubb2a, Stip1,
Zbtb16, Plet1, Mthfd2, Ddx3x, Xpnpep1, Kpna2, Actb, F2r, Cox6a1, Nop58, Tmem158, Hdc, LOC624295, Tcp1, Aldh1a2, Entrep1, Hnrnpll, Sprr2f, Tacc1, H2-Q7, Mylk, Ybx3, Timm10, Hk2, Col1a1,
Tomm20, Eif4a1, H2az1, Rps2, Eif2s2, Odc1, Hspb8, Clint1, Cdh11, Hspd1, Atp1a1, Gnl3, Hacd1, Rbm3, Plpp3, Mrfap1, Isg20, Gm8225, Pkdcc, Aco1, G3bp1, Pdzk1ip1, Tcf23, Lrrc59, Secisbp2l,
Ckb, Adh5, Wnt11, Ldha, Bcat1, Ptgs1, Selenos, Sumo2, Klf9, Pdk3, Hoxa11, Psma2, Gstm7, Fkbp1a, Mat2a, Pfn1, H2-K1, Gstm2, Prdx1, Hspa5, Rpn1, Wfdc1, Gsto1, Serp1, S100a10,
Gm6756, Glrx5, Nme2, 1200016E24RIK, Ltf, Myd88, Gm9790, Fasn, Asns, Ywhae, Mrpl39, Gm11847, Mab21l3, Pdia3, Ivns1abp, S100a8, Gas1, Pprc1, Pcbp1, Gapdh, Tuba1b

Down-regulated or lower (279):
Rps19 Agtr1a Pigp Rpl9 Haus4 Rere Dusp26 Rps15 B230354K17Rik Cldn5 Cyp39a1 Rspo3 Pnrc1 Tmem131 Fxyd6 Malat1 Tmem45b Marcks Cdkn1c Tjp1 Cyp2f2 Galnt15 Rin2 LOC630855 Dcn
Gstt1 Sdc4 Cst3 Tcf4 Rps14 Pcp4 Gnai2 Rnf167 Kcnj8 Filip1l Xist Rps10 Dhx40 LOC100503721 Fcgrt Mylip Bex1 Cyb5r3 Pltp Aqp1 Anpep Serpinb11 Dazap2 Sox4 Itm2b
Sash1 Bnip3l Wfdc2 2410006H16Rik Selenom Rpl13 Slc22a3 Nedd4 Cd83 Fbxo32 Paip2 Gmpr Btg1 Rpl27a Gm4076 Rps28 Sesn3 Clk1 Dpt Slc40a1 C78339 Arl4c Fxyd3 Rabac1 Pdgfc
Ywhah Jak2 Pink1 Ifitm3 Ccl21a Hsd17b11 Gm2710 Gabrp Prap1 Slc6a6 Krt8 Otud1 Eeig2 Mgst1 Akap12 Ntn4 Tmem176b Hp1bp3 Rpl34 Rpl14 Cirbp Pgm5 Rpl4 Akr1a1 Rpl19
Ankrd29 Gsta4 Tmt1a Nop53 S100g Zfp704 Rpl36 BC094435 Rpl17-ps10 Txnip Ccdc80 Dbp Abcb1a Pla2g4a Slc14a1 Gm12191 Appl2 Rpl28 Ogn Tgfbi Pls3 Papss1 Clec2d Selenop Igfbp3
Dync1i2 Crip2 Cd200 Wasf1 Rpl18a Mcam Ctdsp2 Rp9 Tes Pfdn5 Camk2n1 Gabarap Eif4b Pamr1 Tprg1l Nrep Anxa5 Fnbp1l Dek Ero1a Plin3 Cd81 Tgif1 Ypel3 Itm2c
Anapc2 Cldn10 Rpl3 Serpinb6a Gabarapl1 Mamdc2 Arrdc3 Nfix Emb Trim45 Hbb-b1 Cfh Ddit4l Ccnd1 Esr1 Gstt2 Plat Pgrmc1 Dgat2 Fau Ifitm2 Ephx1 Dpysl2 Maf1 F3
Vim Pik3ip1 Aebp1 Gm10923 Slc24a3 Ndufa6 Mapk3 Ptprf Nek9 Pde5a Uqcrh Rps27rt Rps3a1 Ca2 MARC2 Dctn2 Eif4a2 Mmp11 Sqstm1 Rpl23a Rpl22 Gm10269 Tmem50a Pdcd4 Ifitm1
Rnase4 Pgr Spint2 Rprm Rps11 Plekhs1 Rpl13a Cpe Gm10268 Rpl38 Hdac5 Chchd10 Rps7 Mxra8 H1f2 Oat Map1lc3b Spp1 Abca8a Rpl32 Cxcl12 Ang Higd1c Krt18 Pkp4
Rps21 Prxl2c Clip3 Lgals3 Tmbim6 Zfp36l1 Pam Pygb Mxi1 Pcmtd2 Gm5805 Eef2 Rps9 Rpl17 Cox7a2l Meis2 Lum Rps23 Tspan13 Pla2g7 Dsp Ctdsp1 Eif4enif1 Rpl10a Smpdl3a
Cdkn1b Irs1 Ccn2 Use1 Rps24 Jun Gm10335 Eif3f Anxa11 Abhd4 Abhd14b Psenen Sparcl1 Slc15a2 Rps29 Igfbp6 Prnp Hba-a1 Hoxd9 Cadm1 Cnppd1 AY036118 LOC100044627 Rpl7 Snhg8
H2az2 Mpzl1 Tcp11l2 Pea15a
